Organism: Homo sapiens
Source: Harmonizome dataset Carcinogenome Chemical Perturbation Carcinogenicity Signatures
Set type: small molecule perturbation
Association: gene-small molecule perturbation associations by differential expression of gene following small molecule perturbation
Measurement: gene expression by L1000 assay

Increased expression (39):
- PPARG (peroxisome proliferator activated receptor gamma)
- SQOR (sulfide quinone oxidoreductase)
- ABHD4 (abhydrolase domain containing 4, N-acyl phospholipase B)
- ADGRE5 (adhesion G protein-coupled receptor E5)
- CBR3 (carbonyl reductase 3)
- ABCC5 (ATP binding cassette subfamily C member 5)
- CIAO3 (cytosolic iron-sulfur assembly component 3)
- UBQLN2 (ubiquilin 2)
- TXNRD1 (thioredoxin reductase 1)
- HERC6 (HECT and RLD domain containing E3 ubiquitin protein ligase family member 6)
- CNPY3 (canopy FGF signaling regulator 3)
- CHN1 (chimerin 1)
- VAT1 (vesicle amine transport 1)
- RAP1GAP (RAP1 GTPase activating protein)
- CXCL2 (C-X-C motif chemokine ligand 2)
- LCN2 (lipocalin 2)
- MAPKAPK5 (MAPK activated protein kinase 5)
- MAP7 (microtubule associated protein 7)
- GSTZ1 (glutathione S-transferase zeta 1)
- MINDY1 (MINDY lysine 48 deubiquitinase 1)
- GPER1 (G protein-coupled estrogen receptor 1)
- UGDH (UDP-glucose 6-dehydrogenase)
- DCUN1D4 (defective in cullin neddylation 1 domain containing 4)
- CTSL (cathepsin L)
- PSMB8 (proteasome 20S subunit beta 8)
- SQSTM1 (sequestosome 1)
- RRAGA (Ras related GTP binding A)
- HMOX1 (heme oxygenase 1)
- NANOS3 (nanos C2HC-type zinc finger 3)
- CISD1 (CDGSH iron sulfur domain 1)
- ZFP36 (ZFP36 zinc finger CCCH-type)
- HOXA10 (homeobox A10)
- GLRX (glutaredoxin)
- STAP2 (signal transducing adaptor family member 2)
- LPGAT1 (lysophosphatidylglycerol acyltransferase 1)
- MEST (mesoderm specific transcript)
- KEAP1 (kelch like ECH associated protein 1)
- MKNK1 (MAPK interacting serine/threonine kinase 1)
- DENND2D (DENN domain containing 2D)

Decreased expression (30):
TLCD3A PKIG PCNA GNAS CDC20 FBXL12 PEG10 COG7 SMNDC1 ITGAE LDHD MAPK13 TUBB6 SPAG4 ACOT9 PSRC1 CCNB1 FGFR4 ST6GALNAC2 CCDC86 TP53BP2 ZNF586 ZMIZ1 VDAC1 LSM6
HMGCR CHIC2 ZNF721 COPS7A PPP2R2A

Set: CRCGN014_HEPG2_24H:O19
phenyl-b-naphthylamine 39.8 um perturbation at 24 h in HEPG2 (Carcinogenome)
